# Azithromycin (hydrate)_COLO 205

Organism: Homo sapiens
Source: Harmonizome dataset Tahoe Therapeutics Tahoe 100M Perturbation Atlas
Set type: drug perturbation
Association: gene-drug perturbation associations by differential expression of gene following drug perturbation
Measurement: gene expression by RNA-seq

Azithromycin (hydrate) perturbation in COLO 205 cell line (Tahoe Therapeutics)

Increased expression (100):
STS LCN2 NFAT5 C6orf132 LRCH1 VMP1 AKAP13 SMAD3 TXNIP B4GALT5 BCL2L1 CTNNA1 EXT1 LIMA1 FNDC3B ASPH ITGA2 LPP AREG EFNB2 CTNNB1 SYNE2 B2M MX2 ZMYND8
TNFRSF21 ERBIN IFIT2 ADAM10 HSP90AA1 IGFBP3 SIPA1L2 EPB41L1 MX1 CTNND1 IMMP2L TSHZ2 ENO1 FAT1 DIAPH1 DST ABCA1 ETV6 MACC1 HNRNPU CYP3A5 IFNGR1 DIP2B HSP90AB1 MT2A
PLOD2 BICRAL UBC EGLN3 STK24 CATSPERB NPEPPS PITPNC1 CEMIP DDX60 TSC22D1 PTBP3 FRMD5 ATP10B RPL23 MAP3K5 JMJD1C LMO7 MEF2A PGK1 IFIT3 TRERF1 SAMD12 TMC5 PARD3
IFI6 HS2ST1 RBM47 SH3PXD2A EFNA5 TRIO ZHX2 TCF7L2 MAP7 TPM3 PLEKHA5 PTGR1 SERPINB1 MYO1E INPP4B RABGAP1L PTPN12 SIPA1L1 EIF2AK2 APOL1 FTL YAP1 DGKH ARHGEF12 CUX1

Decreased expression (100):
HSP90B1, MBNL2, SCD, EGR1, SQSTM1, P4HB, MORF4L2, H1-0, HSPA5, HDLBP, SEC31A, HLA-B, IRF1, RUNX1, CHST11, DNAJC3, GOLGB1, NDRG1, PDIA3, SREBF2, INTS6, COPB2, FOS, LOC112694756, AGR2,
POLR2A, LYZ, FNIP1, HMGCS1, ADIPOR2, AHI1, GFPT1, SNTB1, DIAPH3, SEC24D, CLTC, TNFRSF10B, RRBP1, STAT1, PCK1, ARF1, ZKSCAN1, COPA, MKI67, CANX, PPARGC1A, UGDH, UFM1, COG6, SPTBN1,
PMM2, RHOBTB3, TOP2A, GMDS, ANKRD10, RBM39, SPATA13, DDIT3, SEC24A, LMAN1, CENPF, NEDD9, NUCB2, HM13, PDXDC1, HLA-E, ARHGEF38, SEC61A1, ATP2C2, EIF1, TMEM263, ARF4, CALR, HLA-C, ERLEC1,
BRCA2, MON2, GOLGA2, CCNL1, CALU, SLC7A1, WDR45B, PABPC1, AP3B1, HBS1L, PIK3C2A, TFRC, RAB1A, PRRC1, MSMO1, PTEN, FDPS, SAR1A, AKAP9, HDAC4, NPSR1, TTC3, SERINC5, SEC22A, EIF2AK3
